HOMOCYSTEINE
Rattus norvegicus, PTMsigDB

Category: sites that change under a treatment, curated by PhosphoSitePlus

Proteins with sites that go up (2):
- Ppp2ca (protein phosphatase 2 catalytic subunit alpha): Y307 up; PMID 23157378, 17537547
- P19332: S525 up; S573 up; T516 up; T542 up; S707 up
